lobelanidine-1747
Homo sapiens, Harmonizome dataset CMAP Signatures of Differentially Expressed Genes for Small Molecules

Set type: small molecule perturbation
Association: gene-small molecule associations by differential expression of gene following small molecule perturbation
Measurement: gene expression by microarray

Increased expression (97):
ABCF2, ABR, AMBRA1, ATXN2, BAZ2A, BCORL1, BMAL1, CACNG4, CBX6, CCL23, CDK5, CHST2, CLDN14, CMKLR2, CNNM4, CRAT, DCTN1, DEAF1, DGCR11, DZANK1, ECSIT, EFHC2, EHBP1L1, EPM2A, FAM106A,
FANCF, GDPD5, GEMIN4, GIT1, GK, GLRX, GRK3, H4C11, HMCES, HSDL2, HTR1F, HTRA1, HTT, IKZF5, IL18RAP, KAT6B, KDM6A, KLHL21, LAIR1, LBR, MAP3K9, MBD3, MCAM, MED20, MLLT3,
MRC2, MTRF1L, N4BP3, NECTIN2, NMRK2, NOTCH2, NPDC1, NUCB1, NUDT2, OBSL1, PAFAH1B3, PCGF2, PGAP6, PGC, PLCB2, PLIN2, POLR2F, PPIL2, PPM1F, PRKD3, PTPRT, RRN3P1, RRP12, RRP9, SCAF4,
SEC14L4, SEC31B, SH3GL3, SLC2A3, SLC38A7, SMAD3, SOD3, SPOCK2, SYNGR1, TAF1, TCF3, TCTN1, TMPO, TTC3, UBE4B, USF2, VARS1, WDR13, ZNF140, ZNF248, ZNF589, ZNHIT2

Decreased expression (99):
AAAS, ACP6, ACTC1, ACTMAP, ACTN4, ANKRA2, ANXA3, APOD, ARMC7, ASAP1-IT1, ATAD2B, BAK1, BANP, BAP1, BCL7C, BRD9, BTK, C1QTNF1, C6orf47, CARD9, CARM1, CCNE1, CD38, CD82, CDC73,
CDCA3, CLCN6, CRTAP, CSTF3, CTDNEP1, DECR2, DMBT1, EGR2, EPX, FN3KRP, FTO, GATC, GMIP, GNG3, GPHN, GPRC5C, GPRC5D, GSS, GTF2H4, GTPBP6, HCAR3, IGLL3P, KCTD15, KCTD3, KIFC1,
LACTB2, LOC390998, MAGEF1, MAP4K3, MAPK3, MECR, MGAM, MINDY3, MMACHC, MORC3, MRM1, MRPL19, NAT9, NOC2L, NOL6, NT5DC3, NUDT1, PARG, PARM1, PES1, PHKG2, PPM1G, PRELID3B, PSTPIP1, RAB8B,
SEC61G, SH3GL1, SKI, SLC35H1, SLC67A1-AS, SNX6, STK39, TFB2M, TINF2, TJP2, TRHDE, TRPS1, TSPYL2, TTBK2, UROS, VGF, WDR19, WDR37, WDR82, YEATS4, ZC2HC1A, ZIM2, ZNF184, ZNF264
